# Rad21 Crypts Min Adenomas GSE59283 4

Organism: Mus musculus
Source: Enrichr library RNAseq Automatic GEO Signatures Mouse
Set type: genes differentially expressed between conditions of a GEO RNA-seq study

Up-regulated or higher (249):
Nucks1, Slc35b4, Tspan6, Cenpa, Map1s, Cldn2, Sgip1, Ppp1r14b, Apobec3, Creb3l1, Sh2d7, E2f2, Lbr, Gm4294, Acd, Tpgs2, Adgrl2, Rprd1a, Plxnb1, Gm14308, Prr11, Pgc, Racgap1, Anp32b, Zfp968,
Pip5k1c, Axin2, Wiz, Pitx1, Poglut3, Hnrnpa0, Slc7a5, Nol4l, Ube2c, Zdhhc2, Il1rl1, Nfia, Pprc1, Nutf2, Tiam1, Elf3, Orai2, Hnrnpa1, Vars1, Lpin1, Prc1, Pik3r5, Gm14421, Zbtb45, Cdca2,
Tlr2, Slc38a1, Ergic1, Mid1ip1, Cdk2ap1, Bcl9, Marcks, Mars2, Hes1, Tmem201, Sf3a2, Cd38, Rnf26, Gm4631, Reep4, Gm28661, Sh2d6, Mybl2, Ybx3, Plagl2, Poc1b, Zbtb46, Zfp966, Dusp7, Filip1l,
Dennd2b, Gkn1, Ano1, Etv6, Pelp1, Plk1, Irag2, Tpx2, Fermt1, Fbn1, Fam107b, Cplx2, H2ax, Kat2a, Sox9, Kif14, Alox5, Psenen-ps, Il6st, Gsdmc4, Tead1, Plp2, Ccnb2, Lama5, Nebl,
Efna4, Cntrl, Fads1, Rnf122, R3hdm4, Foxm1, Tmem63a, Pabpc1, Tjp3, Prmt2ip, Zfp973, Rpl30-ps9, Smo, Smox, Runx1, Atp2a3, Slc75a1, Pom121, Trp53, Nkx2-2, Polr2m, Ulbp1, Myzap, Eps8l1, Ssh1, Kif22,
Lsm11, Cdc20, Spib, Rexo1, Abcc4, Ctse, Sf3b4, Fads2, Arhgef17, Tmem151a, Cdca8, Kctd12, Gm27149, Tff2, Col4a2, Pla2g4c, Cdc25b, Nob1, Ccnb1, Sst, Lipg, Trim27, Vars2, Kif20b, Cks2,
Nek2, Flrt2, C1qbp, Snrpa, Frrs1, Cep55, Alox5ap, H3c8, Cpne8, Nfam1, Gm28035, Afap1, Gprc5c, Amigo1, Terf2, Cdkn3, Rab8b, Myadm, Clu, Klhl42, Dkk3, Wdr83os, Gtse1, Nrarp, St6galnac6,
Champ1, Zfp574, Hmgb1, Unc93b1, Tnfrsf13c, Matk, Alyref, Ptprs, Suv39h2, Card11, Zfp965, Entrep1, Kif23, Ppt2, Ppp1r16b, Smtn, Fam53c, Fam174b, Sesn3, Vangl1, Vegfb, Reep5, Espl1, Zfp553, Mbd3,
Tmem254, Naa40, Birc5, Ifitm1, Myc, Rgs22, G6pc3, Tomm40, Stk38, Noc4l, Aurka, Pwp1, Ube2s, Brix1, Nrgn, Zbed3, Trim59, Trp53i11, Septin11, Gkn2, Bcl2l12, Nol8, Cdr2l, Gm10110, Zfp777,
Gm2026, Inava, Rsl24d1, Mrps2, Cdc42ep1, Bcor, Tff1, Prom1, Ier5l, Gnat3, Glipr2, Tgfbr2, Dclk1, Pgam5, Strip2, Gm4724, Ccna2, Ccdc86, Pik3ap1, Ercc2, Hpn, Paip2b, Podxl

Down-regulated or lower (250):
Gm13130 Gm15823 Use1 Acot4 Sod1 Oas3 Osgin1 Gclc Cpn1 Acaa1b Nampt Gm13835 Akr1c14 Fam169b Nrg4 Slc35e3 Acox2 Slc6a6 Rilp Gpcpd1 Gm43540 Rapgef2 Slc15a2 Cdr2 Tstd1
Gm14539 Got1 Nrip1 Clec2e Idi1-ps2 Coa7 Pcp4l1 Hagh Ifi27 Smlr1 Ano3 Bco2 Oas1e Gm10221 Rab11fip3 Aco1 Oas1g Rpl38-ps2 Gsta4 Mocs2 Cry2 Gm11410 Gtf2b Ugt2a3 Errfi1
Ugt2b5 Grip2 Immp2l Rpl10 Gm10177 Them4 Cyp3a11 Akr1c13 Aldh1a1 Mgst2 Slc25a34 Gm9790 Trappc3 Aamdc Klf15 Nat8f2 Atp5mk Dmxl1 Ric1 Ddhd2 Tmem243 Mia2 Uqcrq Ndufb4c Gm15368
Irf9 Scin H2-Q10 Slc22a13b Thnsl2 Cmbl Gm43941 Gsta3 Gm15801 Slc25a5-ps Fabp1 Mvb12a Mgst3 Dera Psmb8 Sec16b Aldh3a2 Ndufa2 Gm12338 Rpl15-ps6 Ppcs Srp54a Pank3 Fam13b Efr3b
Nr1h3 Flvcr1 Zyg11a Oas1a Zswim7 Mrpl27 Gm17971 Rec8 Pet100 Sar1b Pramel52-ps Sardh Sqor Aldoc Dcxr Slc6a20b Idh1 Irs2 Bnip3 Dnah2 Ap2m1-ps Peak1 Ifi35 Slc37a4 Gm4518
Ehhadh Gm7652 D630023F18Rik Ces2a Il15 Vps13a Gm21049 Cops9 Akr1e1 Sox6 Acy1 Gm43498 Bbox1 Gm43110 Ube2l6 Sult1b1 Cryl1 Adh1 Rom1 Glod5 Ces1g Dhfr Gm3052 Arl4a Nr1i2
Ces1f Aldh1a7 Pbld2 Bud31 H2ac19 Gsta5 Mycbpap Gm13857 Usp18 Gfod1 GM10794 Ddx60 Odad1 Gabarapl2 Gm14303 Hsd17b4 Tsku Gm17132 Cstb Jade1 Osbpl6 Slc25a33 Mpc1 Akr1c12 Khk
Gstm2 Osbpl3 Dynlt1-ps1 Ptgr1 Retsat Acy3 Marcksl1-ps4 Abhd6 Plekhh1 Tmem160 Tango2 Tdp2 Pipox Hsd17b13 Rev1 Cox7b Pex16 GM43796 Lamtor4 Abhd5 Nfat5 Acadl Rtca Rhebl1 Gstm6
Ccser2 S2bpcox16 Gstp2 Castor2 Gpx4 Akr1c19 Gm8783 Tnks Cox7a1 Igtp Tmem219 Aprt Nudt5 Gsta1 Gstm1 Gpd1 Bloc1s1 Gal3st2b Atp6-ps Prdx5 Bkgd Gm7336 Fbxl3 Slc47a1 Narf
Slc12a6 Ralgps1 Casp3 Rnd2 Ccdc32 Mgam2-ps Nudt12 Leap2 Acsm5 Decr1 Tmem205 Gm17131 Dennd5b Fis1 Gm4617 Cbr1 Hlf Ttc39c Fhip2a Map3k13 Gpt 2610005L07Rik Slc10a5 Entpd5 Slc13a1

Study: GSE59283
